# CPC006 SKMEL28 6H-tl hras26 brd-k01877528-10.0

Organism: Homo sapiens
Source: Enrichr library LINCS L1000 Chem Pert
Set type: genes differentially expressed after treatment with a drug or compound
Resource: https://clue.io/

Up-regulated or higher (92):
- AASS (aminoadipate-semialdehyde synthase)
- ABCA5 (ATP binding cassette subfamily A member 5)
- ADH5 (alcohol dehydrogenase 5 (class III), chi polypeptide)
- ADSL (adenylosuccinate lyase)
- ANKRA2 (ankyrin repeat family A member 2)
- APBA1 (amyloid beta precursor protein binding family A member 1)
- ARHGAP19 (Rho GTPase activating protein 19)
- ARHGAP22 (Rho GTPase activating protein 22)
- ARHGAP33 (Rho GTPase activating protein 33)
- ARIH1 (ariadne RBR E3 ubiquitin protein ligase 1)
- ATP5F1D (ATP synthase F1 subunit delta)
- AURKA (aurora kinase A)
- BIRC5 (baculoviral IAP repeat containing 5)
- BTF3P11 (basic transcription factor 3 pseudogene 11)
- CALU (calumenin)
- CARHSP1 (calcium regulated heat stable protein 1)
- CARMIL1 (capping protein regulator and myosin 1 linker 1)
- CCND1 (cyclin D1)
- CCR3 (C-C motif chemokine receptor 3)
- CCR9 (C-C motif chemokine receptor 9)
- CD44 (CD44 molecule (IN blood group))
- CDC14B (cell division cycle 14B)
- CEP76 (centrosomal protein 76)
- CHD8 (chromodomain helicase DNA binding protein 8)
- CLEC16A (C-type lectin domain containing 16A)
- CLIP1 (CAP-Gly domain containing linker protein 1)
- CLN8 (CLN8 transmembrane ER and ERGIC protein)
- CNMD (chondromodulin)
- COPS7B (COP9 signalosome subunit 7B)
- COPS8 (COP9 signalosome subunit 8)
- COPZ2 (coat protein complex I subunit zeta 2)
- CORO1A (coronin 1A)
- CPD (carboxypeptidase D)
- CREBL2 (cAMP responsive element binding protein like 2)
- CYP51A1 (cytochrome P450 family 51 subfamily A member 1)
- DECR2 (2,4-dienoyl-CoA reductase 2)
- DGCR11 (DiGeorge syndrome critical region gene 11)
- DGKE (diacylglycerol kinase epsilon)
- DICER1 (dicer 1, ribonuclease III)
- DLEC1 (DLEC1 cilia and flagella associated protein)
- DSG2 (desmoglein 2)
- DTX2 (deltex E3 ubiquitin ligase 2)
- EDA (ectodysplasin A)
- ENPP1 (ectonucleotide pyrophosphatase/phosphodiesterase 1)
- FERMT2 (FERM domain containing kindlin 2)
- FEZ2 (fasciculation and elongation protein zeta 2)
- FFAR2 (free fatty acid receptor 2)
- FLJ42627 (uncharacterized LOC645644)
- GAPVD1 (GTPase activating protein and VPS9 domains 1)
- GINS3 (GINS complex subunit 3)
- H2AX (H2A.X variant histone)
- H2BC8 (H2B clustered histone 8)
- HEMK1 (HemK methyltransferase 1, mitochondrial release factors N(5)-glutamine)
- HOMER2 (homer scaffold protein 2)
- HSP90B1 (heat shock protein 90 beta family member 1)
- HSPH1 (heat shock protein family H (Hsp110) member 1)
- IGHM (immunoglobulin heavy constant mu)
- IL13RA1 (interleukin 13 receptor subunit alpha 1)
- IRS4 (insulin receptor substrate 4)
- ITSN1 (intersectin 1)
- KCNMA1 (potassium calcium-activated channel subfamily M alpha 1)
- KIF22 (kinesin family member 22)
- LAP3 (leucine aminopeptidase 3)
- MELK (maternal embryonic leucine zipper kinase)
- NOTCH1 (notch receptor 1)
- NOX4 (NADPH oxidase 4)
- NPM1 (nucleophosmin 1)
- NPM3 (nucleophosmin/nucleoplasmin 3)
- NR4A3 (nuclear receptor subfamily 4 group A member 3)
- NTRK2 (neurotrophic receptor tyrosine kinase 2)
- PATJ (PATJ crumbs cell polarity complex component)
- PAX4 (paired box 4)
- PHGDH (phosphoglycerate dehydrogenase)
- PLCE1 (phospholipase C epsilon 1)
- PNLIPRP2 (pancreatic lipase related protein 2 (gene/pseudogene))
- PSMA2 (proteasome 20S subunit alpha 2)
- PTK2B (protein tyrosine kinase 2 beta)
- RETSAT (retinol saturase)
- SGF29 (SAGA complex associated factor 29)
- SMNDC1 (survival motor neuron domain containing 1)
- SNHG20 (small nucleolar RNA host gene 20)
- TCP10L3 (t-complex 10 like 3 (pseudogene))
- TGFBR2 (transforming growth factor beta receptor 2)
- TLCD3A (TLC domain containing 3A)
- TNFRSF25 (TNF receptor superfamily member 25)
- UCP3 (uncoupling protein 3)
- UTP14A (UTP14A small subunit processome component)
- WASHC3 (WASH complex subunit 3)
- ZNF148 (zinc finger protein 148)
- ZNF586 (zinc finger protein 586)
- ZNF768 (zinc finger protein 768)
- ZWINT (ZW10 interacting kinetochore protein)

Down-regulated or lower (30):
- AAGAB (alpha and gamma adaptin binding protein)
- AKAP13 (A-kinase anchoring protein 13)
- AP2S1 (adaptor related protein complex 2 subunit sigma 1)
- ASAP3 (ArfGAP with SH3 domain, ankyrin repeat and PH domain 3)
- ASS1 (argininosuccinate synthase 1)
- ATXN7L1 (ataxin 7 like 1)
- BBS4 (Bardet-Biedl syndrome 4)
- BLNK (B cell linker)
- BLOC1S1 (biogenesis of lysosomal organelles complex 1 subunit 1)
- CACNA1I (calcium voltage-gated channel subunit alpha1 I)
- CACNB1 (calcium voltage-gated channel auxiliary subunit beta 1)
- CADM4 (cell adhesion molecule 4)
- CD48 (CD48 molecule)
- CRB1 (crumbs cell polarity complex component 1)
- CYP2A7 (cytochrome P450 family 2 subfamily A member 7)
- EVA1B (eva-1 homolog B)
- FAM50A (family with sequence similarity 50 member A)
- FEV (FEV transcription factor, ETS family member)
- FGA (fibrinogen alpha chain)
- FUT9 (fucosyltransferase 9)
- GCAT (glycine C-acetyltransferase)
- GCNT3 (glucosaminyl (N-acetyl) transferase 3, mucin type)
- GP2 (glycoprotein 2)
- HESX1 (HESX homeobox 1)
- HLA-DRA (major histocompatibility complex, class II, DR alpha)
- LPGAT1 (lysophosphatidylglycerol acyltransferase 1)
- PCM1 (pericentriolar material 1)
- PRKACA (protein kinase cAMP-activated catalytic subunit alpha)
- RAB11FIP2 (RAB11 family interacting protein 2)
- RAB27A (RAB27A, member RAS oncogene family)
